Organism: Homo sapiens
Source: Enrichr library LINCS L1000 Chem Pert
Set type: genes differentially expressed after treatment with a drug or compound
Resource: https://clue.io/

Up-regulated or higher (73):
ABCC4 ABHD4 ADA ADAM10 APOL1 AURKA BAG3 BRD8 CALR CBLB CHI3L2 CTSV CXCL5 DAPK1 DDIT4 DHCR24 DHCR7 DHRS3 DNAJB1 EGFL6 EPAS1 EPHX1 FTH1 FXR1 GJA1
GLUL GPC1 HIC2 HMGCS1 HMOX1 HSPA1A HSPA8 HSPD1 HSPH1 IGHMBP2 INSR ITM2C KIF14 LAMP3 LBH LCN2 LDHB ME1 MEIS2 MSMO1 NOTCH3 NQO1 NUSAP1 NXN P3H2
P4HA2 PBXIP1 PIR QPRT RAP1GAP RAPGEF2 SC5D SERPINH1 SLC7A11 SLC7A7 SLC7A8 SMCO4 SORD SQLE ST13 ST6GAL1 TBX3 TRIM2 TSPAN13 WSB1 XIST YPEL5 ZNF266

Down-regulated or lower (107):
- ACOT9 (acyl-CoA thioesterase 9)
- ACTB (actin beta)
- ADIRF (adipogenesis regulatory factor)
- ADRB2 (adrenoceptor beta 2)
- AHR (aryl hydrocarbon receptor)
- ALDH1A3 (aldehyde dehydrogenase 1 family member A3)
- AMIGO2 (adhesion molecule with Ig like domain 2)
- ANK2 (ankyrin 2)
- AREG (amphiregulin)
- ARL4C (ARF like GTPase 4C)
- ARMCX1 (armadillo repeat containing X-linked 1)
- AXL (AXL receptor tyrosine kinase)
- BRCA1 (BRCA1 DNA repair associated)
- CAPN2 (calpain 2)
- CCN1 (cellular communication network factor 1)
- CCNE2 (cyclin E2)
- CD24 (CD24 molecule)
- CD36 (CD36 molecule (CD36 blood group))
- CD58 (CD58 molecule)
- CEP170 (centrosomal protein 170)
- CKLF (chemokine like factor)
- CLC (Charcot-Leyden crystal galectin)
- COL13A1 (collagen type XIII alpha 1 chain)
- COTL1 (coactosin like F-actin binding protein 1)
- CPA3 (carboxypeptidase A3)
- CPE (carboxypeptidase E)
- CXCL12 (C-X-C motif chemokine ligand 12)
- CXCL14 (C-X-C motif chemokine ligand 14)
- CXCR4 (C-X-C motif chemokine receptor 4)
- DCK (deoxycytidine kinase)
- DDX3Y (DEAD-box helicase 3 Y-linked)
- DLC1 (DLC1 Rho GTPase activating protein)
- DPYSL2 (dihydropyrimidinase like 2)
- DUSP6 (dual specificity phosphatase 6)
- E2F2 (E2F transcription factor 2)
- EIF5A (eukaryotic translation initiation factor 5A)
- ELK3 (ETS transcription factor ELK3)
- EMP1 (epithelial membrane protein 1)
- ENPP1 (ectonucleotide pyrophosphatase/phosphodiesterase 1)
- EREG (epiregulin)
- ETV1 (ETS variant transcription factor 1)
- F3 (coagulation factor III, tissue factor)
- FABP4 (fatty acid binding protein 4)
- FABP5 (fatty acid binding protein 5)
- FOSL1 (FOS like 1, AP-1 transcription factor subunit)
- G0S2 (G0/G1 switch 2)
- GALNT3 (polypeptide N-acetylgalactosaminyltransferase 3)
- GATM (glycine amidinotransferase)
- IER3 (immediate early response 3)
- IGFBP7 (insulin like growth factor binding protein 7)
- JUN (Jun proto-oncogene, AP-1 transcription factor subunit)
- KCTD12 (potassium channel tetramerization domain containing 12)
- KLF4 (KLF transcription factor 4)
- KRT23 (keratin 23)
- LGALS1 (galectin 1)
- MARCKS (myristoylated alanine rich protein kinase C substrate)
- MCM3 (minichromosome maintenance complex component 3)
- MTHFD1 (methylenetetrahydrofolate dehydrogenase, cyclohydrolase and formyltetrahydrofolate synthetase 1)
- MTSS1 (MTSS I-BAR domain containing 1)
- MYH11 (myosin heavy chain 11)
- NAV3 (neuron navigator 3)
- NR2F2 (nuclear receptor subfamily 2 group F member 2)
- NRP1 (neuropilin 1)
- NT5E (5'-nucleotidase ecto)
- OSBPL10 (oxysterol binding protein like 10)
- PAM (peptidylglycine alpha-amidating monooxygenase)
- PCNA (proliferating cell nuclear antigen)
- PEG10 (paternally expressed 10)
- PHLDA1 (pleckstrin homology like domain family A member 1)
- PHLDA2 (pleckstrin homology like domain family A member 2)
- PLAT (plasminogen activator, tissue type)
- PLAU (plasminogen activator, urokinase)
- PLAUR (plasminogen activator, urokinase receptor)
- PLN (phospholamban)
- POLE2 (DNA polymerase epsilon 2, accessory subunit)
- PRKACB (protein kinase cAMP-activated catalytic subunit beta)
- PTPN12 (protein tyrosine phosphatase non-receptor type 12)
- PYCARD (PYD and CARD domain containing)
- RFTN1 (raftlin, lipid raft linker 1)
- S100A2 (S100 calcium binding protein A2)
- SERPINA1 (serpin family A member 1)
- SERPINE1 (serpin family E member 1)
- SERPINE2 (serpin family E member 2)
- SLC20A1 (solute carrier family 20 member 1)
- SLC25A24 (solute carrier family 25 member 24)
- SMURF2 (SMAD specific E3 ubiquitin protein ligase 2)
- SNAI2 (snail family transcriptional repressor 2)
- SOX9 (SRY-box transcription factor 9)
- SPATS2L (spermatogenesis associated serine rich 2 like)
- SPP1 (secreted phosphoprotein 1)
- SPRY2 (sprouty RTK signaling antagonist 2)
- SRPX (sushi repeat containing protein X-linked)
- STEAP3 (STEAP3 metalloreductase)
- TACSTD2 (tumor associated calcium signal transducer 2)
- TFF3 (trefoil factor 3)
- THBS1 (thrombospondin 1)
- TMEM158 (transmembrane protein 158)
- TNC (tenascin C)
- TOX3 (TOX high mobility group box family member 3)
- TPSAB1 (tryptase alpha/beta 1)
- TPSB2 (tryptase beta 2)
- TUBG1 (tubulin gamma 1)
- UGT2B28 (UDP glucuronosyltransferase family 2 member B28)
- VCAN (versican)
- WSB2 (WD repeat and SOCS box containing 2)
- WWTR1 (WW domain containing transcription regulator 1)
- ZBTB18 (zinc finger and BTB domain containing 18)

Set: LJP005 MDAMB231 24H-radicicol-3.33
